# CPC015 MCF7 24H-vincristine sulfate-10.0

Organism: Homo sapiens
Source: Enrichr library LINCS L1000 Chem Pert
Set type: genes differentially expressed after treatment with a drug or compound
Resource: https://clue.io/

Up-regulated or higher (75):
ALG12, LOX, ARHGEF10, ZRSR2, CHRNA4, L1CAM, DKFZP434A062, BHLHE40, CAND1, ZNF443, ADA, FAM149B1, CDHR1, CHRNA9, OXCT1, HNRNPDL, TMT1A, SH3BP5, PPARG, UBE2J1, CTSB, CASP1, HSP90B1, PIGB, ITGB2,
CDKN1B, EIF4E, CREBL2, DSG2, HSPA13, SLC26A1, ADAM17, BCLAF1, BUB1, RPN1, AP1M2, LDB3, CTTN, CHST3, CLDN7, CTBP2, ZNHIT1, AMACR, PTPRB, B3GALT2, BIRC3, CHPF2, BATF, AP1S1, ATP2B3,
ASMTL, NQO2, RAC2, ARF6, ANKRA2, FDFT1, KCNK1, FGF5, DTNB, FAM153A, ZNF93, AKR1A1, AIMP2, ACSBG1, KCNK7, AKR7A3, BAHCC1, ATRAID, ADRA1A, CACNA1I, CDK17, DECR2, HROB, OGFOD1, AKIRIN2-AS1

Down-regulated or lower (97):
- PREPL (prolyl endopeptidase like)
- CENPN (centromere protein N)
- FLAD1 (flavin adenine dinucleotide synthetase 1)
- COPB2 (coat protein complex I subunit beta 2)
- RALA (RAS like proto-oncogene A)
- GPX1 (glutathione peroxidase 1)
- ALDOC (aldolase, fructose-bisphosphate C)
- NR1H2 (nuclear receptor subfamily 1 group H member 2)
- MTCL1 (microtubule crosslinking factor 1)
- CLEC5A (C-type lectin domain containing 5A)
- ARL1 (ARF like GTPase 1)
- MYL9 (myosin light chain 9)
- MNAT1 (MNAT1 component of CDK activating kinase)
- ATP8B4 (ATPase phospholipid transporting 8B4 (putative))
- ANXA3 (annexin A3)
- TM9SF3 (transmembrane 9 superfamily member 3)
- PSME2 (proteasome activator subunit 2)
- CDH4 (cadherin 4)
- OPTN (optineurin)
- BMAL1 (basic helix-loop-helix ARNT like 1)
- CDK4 (cyclin dependent kinase 4)
- AKAP13 (A-kinase anchoring protein 13)
- COMT (catechol-O-methyltransferase)
- BCL6 (BCL6 transcription repressor)
- PIP4K2B (phosphatidylinositol-5-phosphate 4-kinase type 2 beta)
- TOPBP1 (DNA topoisomerase II binding protein 1)
- LSR (lipolysis stimulated lipoprotein receptor)
- ATP2C1 (ATPase secretory pathway Ca2+ transporting 1)
- ZNF586 (zinc finger protein 586)
- DCAF11 (DDB1 and CUL4 associated factor 11)
- DSC2 (desmocollin 2)
- DDX27 (DEAD-box helicase 27)
- TMEM267 (transmembrane protein 267)
- EP300 (EP300 lysine acetyltransferase)
- CASKIN2 (CASK interacting protein 2)
- ACTB (actin beta)
- ACTN2 (actinin alpha 2)
- ELAVL1 (ELAV like RNA binding protein 1)
- GATA4 (GATA binding protein 4)
- GRN (granulin precursor)
- AASDHPPT (aminoadipate-semialdehyde dehydrogenase-phosphopantetheinyl transferase)
- CREBBP (CREB binding lysine acetyltransferase)
- COPS7B (COP9 signalosome subunit 7B)
- NALF2 (NALCN channel auxiliary factor 2)
- ANKRD12 (ankyrin repeat domain 12)
- DGCR8 (DGCR8 microprocessor complex subunit)
- EGFR (epidermal growth factor receptor)
- FOLH1 (folate hydrolase 1)
- ABCD1 (ATP binding cassette subfamily D member 1)
- CALCRL (calcitonin receptor like receptor)
- CYP1A1 (cytochrome P450 family 1 subfamily A member 1)
- LBR (lamin B receptor)
- P4HA2 (prolyl 4-hydroxylase subunit alpha 2)
- COPS8 (COP9 signalosome subunit 8)
- DHX9 (DExH-box helicase 9)
- BABAM2 (BRISC and BRCA1 A complex member 2)
- SYNE2 (spectrin repeat containing nuclear envelope protein 2)
- CCDC15 (coiled-coil domain containing 15)
- ADAMTS7 (ADAM metallopeptidase with thrombospondin type 1 motif 7)
- PGGHG (protein-glucosylgalactosylhydroxylysine glucosidase)
- DUSP3 (dual specificity phosphatase 3)
- BBLN (bublin coiled coil protein)
- ALDH3B1 (aldehyde dehydrogenase 3 family member B1)
- DCHS1 (dachsous cadherin-related 1)
- H4C4 (H4 clustered histone 4)
- LRRC41 (leucine rich repeat containing 41)
- FLJ42627 (uncharacterized LOC645644)
- DYNC1LI2 (dynein cytoplasmic 1 light intermediate chain 2)
- ARID3B (AT-rich interaction domain 3B)
- NRTN (neurturin)
- NRSN2 (neurensin 2)
- ADAM2 (ADAM metallopeptidase domain 2)
- IFFO1 (intermediate filament family orphan 1)
- ARHGAP35 (Rho GTPase activating protein 35)
- TP53BP1 (tumor protein p53 binding protein 1)
- CES3 (carboxylesterase 3)
- ACOX3 (acyl-CoA oxidase 3, pristanoyl)
- PRPH (peripherin)
- SYPL1 (synaptophysin like 1)
- ALDH18A1 (aldehyde dehydrogenase 18 family member A1)
- CCDC92 (coiled-coil domain containing 92)
- CD6 (CD6 molecule)
- DECR1 (2,4-dienoyl-CoA reductase 1)
- FAM117A (family with sequence similarity 117 member A)
- APOOL (apolipoprotein O like)
- CDC16 (cell division cycle 16)
- ATP2A3 (ATPase sarcoplasmic/endoplasmic reticulum Ca2+ transporting 3)
- ZNF451 (zinc finger protein 451)
- PMS2P1 (PMS1 homolog 2, mismatch repair system component pseudogene 1)
- AMD1 (adenosylmethionine decarboxylase 1)
- CD3G (CD3 gamma subunit of T-cell receptor complex)
- RHOV (ras homolog family member V)
- CALML3 (calmodulin like 3)
- LAGE3 (L antigen family member 3)
- CNOT4 (CCR4-NOT transcription complex subunit 4)
- IQGAP1 (IQ motif containing GTPase activating protein 1)
- CLN3 (CLN3 lysosomal/endosomal transmembrane protein, battenin)
